Organism: Homo sapiens
Source: Enrichr library LINCS L1000 Chem Pert
Set type: genes differentially expressed after treatment with a drug or compound
Resource: https://clue.io/

Up-regulated or higher (38):
- ADCY2 (adenylate cyclase 2)
- ADH5 (alcohol dehydrogenase 5 (class III), chi polypeptide)
- ADRA2B (adrenoceptor alpha 2B)
- AKT1 (AKT serine/threonine kinase 1)
- AMDHD2 (amidohydrolase domain containing 2)
- APPBP2 (amyloid beta precursor protein binding protein 2)
- ASS1 (argininosuccinate synthase 1)
- B3GALT1 (beta-1,3-galactosyltransferase 1)
- BEX4 (brain expressed X-linked 4)
- BNC2 (basonuclin zinc finger protein 2)
- C2CD5 (C2 calcium dependent domain containing 5)
- CALU (calumenin)
- CASKIN2 (CASK interacting protein 2)
- CCDC144A (coiled-coil domain containing 144A)
- CD164 (CD164 molecule)
- CD40 (CD40 molecule)
- CDHR1 (cadherin related family member 1)
- CHAC1 (ChaC glutathione specific gamma-glutamylcyclotransferase 1)
- CHMP4A (charged multivesicular body protein 4A)
- CYP2J2 (cytochrome P450 family 2 subfamily J member 2)
- DBH (dopamine beta-hydroxylase)
- DLD (dihydrolipoamide dehydrogenase)
- ERAP1 (endoplasmic reticulum aminopeptidase 1)
- ERLIN1 (ER lipid raft associated 1)
- FRMPD4 (FERM and PDZ domain containing 4)
- GAPVD1 (GTPase activating protein and VPS9 domains 1)
- GOLGA2 (golgin A2)
- IL22RA1 (interleukin 22 receptor subunit alpha 1)
- MARS1 (methionyl-tRNA synthetase 1)
- MRM2 (mitochondrial rRNA methyltransferase 2)
- NSDHL (NAD(P) dependent 3-beta-hydroxysteroid dehydrogenase NSDHL)
- OXA1L (OXA1L mitochondrial inner membrane insertase)
- PTK2B (protein tyrosine kinase 2 beta)
- SLC27A3 (solute carrier family 27 member 3)
- SMC1A (structural maintenance of chromosomes 1A)
- SYNGR3 (synaptogyrin 3)
- TDRD3 (tudor domain containing 3)
- ZYX (zyxin)

Down-regulated or lower (20):
COLGALT2, CDC40, PRUNE1, ITGA2B, PMPCA, ADRA1A, AHNAK, ARHGAP12, CCL18, RBMX, FKBP1A, AP1M2, PUF60, GRTP1, DEPDC1, FN1, AZGP1P1, ABHD2, CAPZA2, COPZ1

Set: CPC006 A375 24H-necrostatin-1-160.0
